Gene set: BABAM1
Organism: Homo sapiens
Source: Harmonizome dataset CM4AI KOLF21J CRISPRi Gene Perturbation Atlas
Set type: gene perturbation
Association: gene-gene perturbation associations by differential expression of gene A following perturbation of gene B
Measurement: gene expression by RNA-seq
BRISC and BRCA1 A complex member 1.  (NCBI Entrez Gene Database, 29086)

Increased expression (272):
ATP13A5, PRELP, NXPH4, MAGEA3, TSGA13, PRSS41, PCDHB1, PKP1, HORMAD2, TNFSF14, RRAD, GJB1, LRRC52, SPINK4, HEATR9, NKX3-1, CYP26C1, NRN1, ENPP7, SOX1, NYAP2, NAPSA, SLC5A7, ZNF492, SLC26A4,
SLC26A1, LIPN, DSG3, PAX3, LBX2, IL2RB, BMP5, MRC1, GALR3, SP6, SP5, CSNK2A3, HES2, GPAT2, GAD2, NWD2, TREML2, ABI3BP, OPRL1, GABRA4, SSTR5, GPR22, MYOM3, LYNX1, SLC39A4,
C11orf87, FAM221B, TRPV6, MOGAT3, PNOC, EPHB3, FAM90A11, CCN4, GPRASP3, ANGPTL8, TLE7, USP1, OR10H5, ROPN1B, ST6GALNAC1, ST6GALNAC2, PTPDC1, MYH7, FMO3, CBLIF, CPLANE2, OR1R1, ACKR5, OR56B2, CPNE8-AS1,
OOSP4A, LOC122526780, GNG5B, CFAP107, TMEM270, GARIN6, GARIN1A, TEKTIP1, SLC2A2, TMPRSS3, CFAP45, TFEC, DMBX1, CBLN3, CD79A, CD48, DSG1, AMBN, COXFA4L3, PTPRH, CCIN, OR10AD1, OR2L2, INSRR, SLC25A2,
PIRT, WNT16, GPR37L1, SYT15, CDKL3, DYNAP, LRRC71, FMR1NB, OVOL1, S100B, TCF23, HDC, FUT3, NMBR, KCNK9, EDN3, KLHL6, KLF4, GOLGA6A, ADAM7, C11orf16, CCDC181, LRRC46, VAX2, MORC1,
SLC7A4, SCN3A, ACKR2, SCGB1A1, MAGEB17, SPRN, OR9Q1, DYTN, NGB, PPP1R14C, ANKS4B, P2RX2, UBXN10, SLC38A3, NYX, KCNA7, WNT10B, PPP1R27, C22orf31, SRD5A2, SLC36A2, PRTN3, TMEM31, SDS, KLK2,
MLN, LENEP, C8G, CTXN2, KCNV1, FGR, FCRL2, PRSS33, PHACTR3, LRRC74B, ASAH2, ASCL5, TMEM184A, TEX35, CACNG3, TEX38, CD80, GHRH, ARGFX, OR6J1, ZPLD1, TGM1, TRPM5, SDSL, ADAM29,
OR14A16, IFITM10, AQP1, CHAD, GPR179, GRAP2, NEBL, NGLY1, SOX7, TMSB15C, ADRA2B, ZNF821, SP140L, FCGBP, MAN1A2, PRSS36, NOP2, CXXC1, DCTN1, PTDSS1, OAT, CD52, DISP1, LNPEP, PTPRB,
NR3C2, DNAJC6, NFASC, SDK2, CDH9, CEND1, ZNF532, NAV2, TF, CRACDL, LRRC61, UBR5, RAPGEF6, CDC40, C1QTNF3, CNTNAP2, SP2, ATG2A, NHP2, SORBS2, SP3, WDR70, ATP6V0A2, TSPAN7, TP63,
MSANTD2, DEMA1, SIAH2, SPDYE3, CD200, ITGB1BP2, ESPN, PLK1, TRAPPC8, ROR1, FBXO24, ST6GAL2, NUF2, WRN, LIMCH1, KCTD17, CLBA1, RTL6, CBL, OSTF1, SF3B3, POLI, COG2, FILIP1, CFAP69,
OTUD7A, CHGB, COMT, CXorf38, PHOSPHO2-KLHL23, SALL2, ADAMTS5, CYFIP1, PGBD4, JMJD4, ZNF426, GIN1, PIWIL4, SPTB, SLC6A16, CACNB1, TMEM200A, SYN2, MTHFSD, ZBTB38, CEP20, KANSL1

Decreased expression (140):
KRTAP13-4, HSPA1L, TBX22, CCDC13, CAMK2A, ERVFRD-1, WFDC1, OR2A12, IAPP, MIF, ZC3H11A, TNFRSF13C, GABRD, TMEM215, MMP19, USP50, SNTN, CACNA2D4, KCNJ8, UNC13C, GLUD2, E4F1, CSPG5, NRIP2, PDE4D,
IGIP, TSPAN19, LAMB4, GOLGA8H, CIMAP1D, SLC22A1, SPDYE16, CCNA1, MAOB, SLC2A7, FBXL22, CALY, KLHL10, NDUFB6, EEF1A1, SMIM1, CENPQ, DOK1, ATP6V1D, DSC3, CTDSP1, SMCR8, CDC20, REXO1, DNAJC10,
BABAM1, TRAF3IP2, ASRGL1, ANAPC2, NR2F6, YBX2, MYO1F, HSBP1L1, IFI6, PIAS1, ASB8, HAUS6, CSRNP1, DERL2, PRKAR2B, C15orf61, CAPN1, ARNT, CDH24, DERL1, ETFDH, ANKFN1, ADAMTS10, FAM184B, DDT,
PHYHD1, BCL2L14, ACTG1, NKD2, EXO5, RDM1, FLT4, CACNB3, RPS14, POLL, WRAP53, NICOL1, ZBTB40, TMEM171, ELF4, IDO2, LAMC2, MT1E, ZNF525, TMEM60, RARG, RTN4RL2, DMKN, CNOT8, POLR3B,
NPTX1, MTIF3, TKT, FKBP10, LRRC27, DBNDD1, CFD, ZNF395, CENPN, MOXD1, DDX56, MGAT2, ATP5MG, NRK, MFN1, CD164L2, USH1C, FGF4, HAP1, PGF, FAM53A, EIF5A, GATAD2B, PLXNA4, YJU2,
SPTLC3, PDCL2, TROAP, ADPGK, YBX3, SMIM20, SCGB3A2, TPT1, GAPDH, PRDX3, ELP4, PECR, TMEM109, ABRACL, RPS27A
